# GSE130715 2 V 3 BUDESONIDE HUMAN

Organism: Homo sapiens
Source: Enrichr library RummaGEO DrugPerturbations 2025
Set type: genes differentially expressed after treatment with a drug or compound
Resource: https://rummageo.com/

Up-regulated or higher (604):
SLC38A2, CACNB2, ENDOU, KLF2, ANKRD33B, MAP2K2, ACSL1, ARRDC1, GGNBP2, MAPK11, MOSMO, SMIM3, SEC22C, MORF4L2, TM7SF3, WDFY4, EPS15, CNIH4, FKBP5, DLGAP3, FAM234B, GLUL, FBXL7, SOS2, TM6SF1,
MDFIC, COPS7A, GADD45B, KLHL26, ASB13, ZBTB47, GTF2E2, EVI5, TGM4, ALKBH3, SLC75A1, DDIT4, KDR, FITM2, REPS2, CX3CL1, RPS27L, MANF, KCNS3, SPECC1L, ULK2, IRS2, CALCOCO2, BMAL1, PLEC,
GLT8D1, SQOR, FOXO1, NFIL3, MAP3K6, C2CD2, CUTC, MKRN2, PRR16, CCDC107, AGO4, COLGALT1, TAFAZZIN, IZUMO4, CST3, FLVCR2, BAIAP2, NPR1, FTSJ1, GK5, MSRB3, EHD1, RASL11A, CDK6, C1orf122,
ALDH9A1, LRRFIP2, ETNK2, SIMC1, PDZRN3, PLEKHA2, CHIC2, EDEM3, RNF167, MT2A, MARCHF10, INF2, PCGF5, ESYT2, LIX1L, AKAP13, MLLT10, MOB3A, TACC1, BAG3, EOGT, PTPN1, PKP2, CNOT12, PICALM,
SLC35A1, CERS6, DPY19L4, AMY2B, CYB5R3, RORA, PHC2, SPAG9, C8orf58, PER1, CITED2, PEAK1, SH3D19, TTC19, PDK4, IER5, LYRM1, HPD, TMEM42, UBC, ARL4A, SCNN1A, TMEM150A, KLF15, KCNK6,
VCL, MAP4, FZD5, HS6ST1, WDFY1, RNPEPL1, FCHO2, STN1, ENTPD5, CCDC28A, KLF6, KCTD9, TCEAL4, OSTF1, WHAMM, CYTH3, TRPV6, ECPAS, MAP3K5, TSC22D3, NCOA3, PYGB, SSB, IAH1, NADK,
SYNE2, CRIP2, ITGA10, NAGS, TGDS, ZFP36, AOX1, ABLIM3, PEMT, RRAS2, SLC2A4RG, SLC16A12, EZR, JADE2, TBC1D4, TMEM14C, PCTP, ING5, JADE1, ERRFI1, CDKL1, ECH1, PRDX5, ALDH4A1, FLOT1,
TAF8, POLR3D, LDLRAD3, IRAK3, ADGRG2, ARMC8, RAB11FIP1, GALK1, CORO6, APPL2, ZDHHC4, KLF9, SLC39A13, EZH1, ERGIC1, MED19, NCBP2AS2, GPN2, HSD11B1, BIRC3, CASTOR1, ROCK1, ARHGEF26, NFE2L1, VPS4B,
IMPDH1, PALLD, ETF1, IMPA2, PARVA, XIRP1, SERPINA5, DENND2C, SH3RF3, NUDT16, CCDC112, BRWD3, TGFBR2, TMEM254, CPPED1, CEP250, C15orf61, RNF181, IL10RB, BTG1, PIGV, FRMD8, AFAP1L1, NKD1, AAMDC,
FNTA, IMPA1, TMEM204, PACSIN2, WASF3, ZNF783, UGP2, HDAC7, FKRP, IP6K3, HIPK3, PTPRG, CAPZB, PLPBP, LRRC66, HSF1, ARHGAP10, ANKRD24, ZFYVE21, ZDHHC3, ADD1, PRXL2B, RTL8A, GPX3, ATP13A2,
TMSB10, PTPDC1, PRKAG2, RRAS, MT1M, NEXN, ZNF622, GPATCH3, MMP15, MPP2, ANXA2, ITPKC, PRKAB2, REXO2, TRIM38, UBR3, ALOX15B, PAPLN, RSU1, ADRA1B, BOLA1, ACSS1, CHST7, AXIN2, SERPINA3,
NUB1, FAT4, KLHDC3, ADPRHL1, TEX2, FAM107A, PDXDC1, PPP1CB, SESN1, MMP19, TRIM35, NAMPT, NUFIP2, EMP1, PSD4, WBP4, ZNF367, TOB2, LGI3, USP53, FN1, ACOT7, ZBTB16, PLCE1, HPS5,
CENPB, TRIM63, MT1E, RNF141, PEX11B, CCDC102B, STON2, TMT1A, PROSER2, GPD1L, CMKLR2, MT1X, C1orf115, IFNGR1, CEBPD, TPRA1, PDXK, SPARCL1, TTLL1, PLSCR4, ELOF1, FGD4, GPC4, ATF7, RMDN1,
GANC, SSBP2, MYL12A, NNMT, COL7A1, EPHB6, CTNNB1, NXN, TBC1D16, COPS8, WDR41, RRBP1, ANXA6, MTERF2, HSPB1, ADAMTS15, PDLIM1, RUSC1, FUT4, DCXR, CDK16, BCAT2, HIF3A, KLHDC9, SLK,
CDS2, PIP4K2A, CAVIN1, PHKA1, UNC13B, STRN, SFXN1, MTO1, PPARA, CHCHD7, TRPM4, SLC10A3, GYS1, HPR, ADAMTS2, STARD7, FBXO7, DNAH1, ATP1A4, ZFHX3, VGLL3, ALCAM, VPS26C, SSH2, AKIP1,
AIMP2, PRODH, NFKBIA, CLASP1, TRAF6, ANXA1, EEF2K, SEPTIN11, TXLNA, TMBIM6, ABTB2, SEPTIN7, APOB, MIGA1, ARRDC2, MKLN1, AHNAK, MAPK7, POLR3GL, BCL2L1, ZNF395, SH3GL1, ISCA2, GCNT1, ZDHHC8,
DNAJC13, ACE, ATP1A2, PPIL6, SAA2, PF4, ZHX3, KLF7, ENTPD6, KCNB1, FOXO3, IGSF8, PALM2AKAP2, NOTCH2, MYO1E, PLGRKT, GFOD1, ADGRD1, SCO2, HABP4, JAK1, AJM1, S100A10, DAAM2, GDF5,
ALDH1L1, ANPEP, TNS2, JARID2, SRPX, INHBB, PPM1B, WASF2, YBX3, CARMIL1, SORT1, ARF5, ITGB1BP1, SEC14L2, NODAL, RHOB, IARS2, PIWIL4, SUN2, ZMYND8, MTR, FSTL3, MYO9A, RASSF4, TMEM43,
GAPT, RAPH1, SMARCD2, PRDM1, TBCB, RCAN3, UBL4A, HAPLN3, CCND3, PLEKHA8, TMEM266, NOM1, STXBP5, OXCT1, HADHB, CXorf38, TLN2, NR1H4, PLXNA2, NCBP2L, CDC42EP3, SAP30, MBNL1, TEX264, NIBAN2,
SLC26A6, TMEM164, MYCBPAP, TNFAIP3, ANGPTL4, WBP11, TBC1D8, DALRD3, APAF1, FKBP15, MYC, MYADM, FAM194C, EXOSC10, APBB2, RPS6KA2, UQCRC1, KCTD21, MARCHF2, GPSM2, CCDC51, TCP11L1, MAOA, GAB3, CDV3,
PLIN2, DOCK5, AP1M1, MEAK7, POLGARF, DCUN1D3, MCL1, CRTAC1, CRISPLD2, CHD9, TUT7, PPP2R5D, ITGA5, SCAMP2, DUSP12, AHCTF1, OTUD4, GGT5, STPG1, KLF13, PIAS3, CCDC9, ANKRD1, ANKHD1, FLNA,
PEAK3, ITGB1, PIK3R1, TBCD, CREB3L2, FBXO31, SAMHD1, TIPARP, PTK2, MMP28, NAV2, CIDEC, TOR2A, TENT5B, SLC45A1, PTX3, TRAM2, SGPL1, TSR2, SMG9, USP33, RSPH3, CLTB, ANGPTL5, DUSP5,
BCL6, FOXC2, NEDD4, HIP1R, NRBP2, DOK7, ING3, RHOA, HADHA, WBP1L, TCN2, MGLL, MYL12B, GIPC2, TLNRD1, HIP1, EVA1C, GFPT2, SLC19A2, VPS33A, MAPRE1, NGFR, YIF1B, TRIP10, FMO4,
DDTL, GPBP1L1, MKNK2, COMT, SLC41A3, NFKB2, NPAS2, PNPLA2, ABCC3, ZFAND3, RAP1A, LAMA2, TLN1, DNAJB4, ALPK3, VAPA, ZNF474, CAV1, TRNP1, CDC23, RNF14, THRA, TBCA, RNF115, MYORG,
ZNF438, RAB8B, SNRK, MAP7D3

Down-regulated or lower (466):
RCBTB1 EDNRA ATE1 NRG1 ZNF610 PRRX1 MAGED1 IQSEC2 FAM91A1 MAGEH1 ZFP91 GBP2 VWF IGSF10 HMOX1 FBXL19 HACE1 TMEM237 SIRPA GPR68 ZBTB2 IQSEC3 YIPF2 STX17 IER3
CDK2AP1 SNN MANBAL KIAA0232 SURF4 MFSD1 PRKCZ ARL15 YIPF6 ZC3H15 BABAM1 TP53BP1 ZNF362 ZBED6 ZSCAN30 HSPA13 DNMT3A F2RL2 TMEM217 ELOVL4 MICU3 TENT5C CASP4 MAPK8IP1 TMEM158
GOSR2 CCNY UBXN4 AMPD2 HTR2B SOS1 ERICH5 PRNP MYD88 TXNDC9 SALL2 SNX2 CEP170 PIKFYVE EXTL2 SRC MCAM LYRM2 NAA50 SSX2IP SLC22A23 RFX5 PLPPR4 SPRED3 LPP
ZNF484 MBNL3 AMBRA1 SLC25A22 KDM2A OAZ2 FAM149B1 ZMYM3 TP53 MITF ORAI2 AMER3 OLFML2B WDR26 AMOT GLYR1 TIA1 SIGLEC15 NT5E VEGFC CSF1R DNALI1 RAB7B KCNH2 E2F6
TENT2 MMRN2 SMIM43 CDK17 SEPTIN14 SPAG1 ZNF28 LLGL1 SLC7A11 WNT3 PLPP5 FAM8A1 GRM1 NR1D2 RNF145 BRSK1 BDKRB1 ZMIZ1 PHLDA1 TMEM37 FECH TMEM9 CAMK2G ZKSCAN2 PRKCE
PRKAR1A IL4R EPB41 MBOAT2 CLCF1 GNB5 DESI2 TUB SMAD9 ARHGAP42 TTC8 ITPRID2 NGRN CISD2 GBP4 EXOC5 FOXF1 PTPN4 SEC61A2 CLINT1 RGS17 TRERF1 AASDHPPT LIF HTRA3
MLLT11 EDA2R GLT8D2 SYTL5 TGFBR1 GK ARID2 PTPRK CCNI DCAF12 CYFIP2 SNX9 ADGRA3 SAMD12 ABI2 MAP3K20 MEIS2 PCNX4 PFKFB3 MSANTD3 SOCS6 SLC6A6 LRRC8C LCLAT1 EPHB2
MTRFR CNKSR3 CABYR TARS3 KIAA1549 NAA60 MYH15 FGD1 LRRC4 ZNF611 SLC16A4 STAP2 SYNGAP1 NHS SIRAL1 RBM41 FGF7 MIURF EFL1 HSPB8 CD44 HSBP1 BTF3L4 NPLOC4 TSHZ3
HSP90B1 BDH2 PBRM1 MEX3B BMERB1 YKT6 FST RNF149 CTTNBP2NL CDH6 TTYH3 EEIG2 PRKACB ARMCX2 COLEC10 RNF114 PROCR SPTLC1 SDSL KCNA3 CUBN EHMT2 MYH10 NCOA7 ZNF227
MRPL14 SCG5 MAPRE2 ADCY7 CREB1 SH3GLB1 CREM RPS6KA5 FYCO1 GPR173 SLC46A1 GOLT1A AKT2 CDC42SE2 CYBC1 GREM2 DDIT4L XRN2 NDRG4 SLC4A4 TMEM154 GNPTAB DIPK2A MYO9B CASP8AP2
SAP130 COL24A1 LITAF RGMB TMEM182 GNAS MSI2 LAYN ZNF184 GJA1 NPC1L1 B3GALT6 NAB1 ADGRL4 GPR162 TMEM200A JMJD4 SIX4 HOMER3 TCF12 RTL6 ATRX CANT1 SYNJ2 PHF13
CSRP1 PANX2 DDB1 PRRT3 MFF DPY19L3 CNNM3 LPXN ALAS1 SLC5A3 SIRPB2 TMEM106B HHEX CTSC ACKR4 SPNS1 UHRF2 PTPRC HDIP1 EHBP1 CREBZF FOXK2 RIMBP2 TEK ZNF112
MAPK6 YY2 ZNF260 ASPH AKR1C3 ACSL4 PLPPR2 NAA40 TSPYL4 AIDA SNX13 LRRTM2 FAM171B SREK1IP1 NFATC4 TRO ZBED11 UBFD1 PLAU TNFRSF14 SEC22B SKI METAP1 COQ10B CIC
FAM219A OBSCN FANCL RPS6KC1 DNAJA1 PPARD SDC1 TNS4 NPTN GABPA GTF2A1 TRIM5 DENND1B PBX1 HIF1AN ZKSCAN8 TMEM65 FZD7 RHBDL3 RTCB DZIP1 RPS6KA3 DPYSL3 DFFA SOX4
SEMA3A TNFRSF19 ODAD2 AZIN1 SEMA4D MEA1 POU2F2 RALA WNT2 STIM2 ZNF286A FUT8 RPS6KA6 MYPOP HP1BP3 AKR1B10 TRIM2 SMARCA1 FBXO21 DCAF7 NBEA PDE4C NOL4L ZSWIM4 SYTL2
PELI2 TNRC6A NECTIN1 LDB2 GREM1 JAKMIP3 DNAJA2 STC1 EIF4G3 LIMA1 UBB ALDH18A1 FBXO30 RAB3GAP2 USP22 ATP6V1C1 ARHGAP32 TLR6 NUDT21 MPP3 NSD3 GFOD2 MAP1LC3B GPRASP2 TMCC2
SLC8A1 DRP2 ADAMTS14 PER2 FUNDC2 ARL17B MSANTD3-TMEFF1 MEX3A ZFAND6 LRP12 PHF1 SERTAD2 ABITRAM PFKM DNM1 RFK HSCB SLC29A1 ZFP82 LY96 GREB1 TUBA4A HSPA12A PGRMC1 NPAT
MAP2K4 GTF2I MAPRE3 PTGR1 RFX3 PPP1R9B COPB2 AZIN2 NRSN2 DSTYK MED23 CLIP4 F2R GPRC5A ZNF512 ARMCX5-GPRASP2 ZNF154 TMTC2 PRMT6 KANSL1 DEK SHB IL1RAPL2 TLE2 PCDHB5
STK17A DTWD1 GGCX STRN3 TMCO1 ARL2BP TNFRSF11B MOV10L1 SMOX PCDHGC5 PER3 ITGA2 UBE2V1 TRAPPC3 LGALS8 UNKL

Study: GSE130715
